K562 BELINOSTAT 100NM 24H
Homo sapiens, Enrichr library Sciplex Drug Perturbation Signatures 2025

Set type: genes differentially expressed after treatment with a drug or compound
Resource: https://jaspar.elixir.no/

Up-regulated or higher (499):
ABCB8, ABCC1, ABHD5, ABI2, ABL2, ACAP2, ACD, ACO2, ACTG1, ADAM10, ADAMTS6, ADGRB3, ADNP2, AFF1, AHCYL2, AKAP10, AKR1B10, ALDH1A1, ALDH1A2, ALKBH5, ANAPC10, ANAPC5, ANKLE2, ANKRD12, ANO10,
ANXA1, ANXA11, AOPEP, AP1S2, AP2B1, AP2S1, APLP2, APOE, AREL1, ARFGEF1, ARHGAP21, ARHGAP5, ARHGAP6, ARID4B, ARL15, ARPC2, ASAP1, ASH2L, ATG7, ATP11B, ATP2C1, ATP6V1A, BABAM2, BAG3, BCAS2,
BCAS3, BICD1, BMP2K, BSG, BTBD9, BTRC, CALR, CALU, CAMKMT, CAMSAP2, CAP1, CASTOR2, CCND3, CCNI, CCNT1, CCT6A, CD2AP, CDC73, CEP104, CEP250, CFAP161, CHCHD10, CHLSN, CHORDC1, CLCN3,
CNNM2, CNST, COG5, COPA, CORO1C, COX5A, COX5B, COX6A1, COX8A, CPEB3, CPEB4, CPPED1, CR1L, CSNK2A2, CSTPP1, CTCFL, CTSB, CTSD, CUTA, CYTH1, DAD1, DCAF7, DCP2, DENND1A, DENND4A,
DENND4C, DFFA, DHTKD1, DHX9, DMD, DNAJB1, DNAJB6, DNAJC5, DNAJC6, DNAJC9, DNM1, DNPEP, DST, DSTN, DYM, DYNC1H1, ECD, ECM1, EDEM3, EEF2, EHD1, EIF3B, EIF3H, EIF3I, EIF3K,
EIF5AL1, ELAVL1, ELL, ELL2, ELOVL6, ELP4, EMC3, EMSY, ENO1, ENPP3, EPB41, EPHA3, EPHB6, EPM2AIP1, ERC1, ERCC1, EXOC6B, EXT2, EYA3, FAF1, FAM184A, FAM222B, FARS2, FASTKD4, FAXDC2,
FBXL18, FBXL20, FBXW2, FGD6, FLNA, FTH1, FTL, FTO, GAD1, GALNT1, GALNT10, GALNT5, GALNT6, GAPDH, GATA1, GDE1, GIPC1, GLE1, GLUL, GMDS, GMPR, GNAQ, GOLGA4, GPATCH11, GPC5,
GRB2, GTF2IRD1, GTPBP4, H2AC6, H3-3B, HAUS2, HAX1, HBA1, HBE1, HBG1, HBG2, HDHD3, HECTD4, HIP1, HNRNPA1, HNRNPC, HNRNPF, HOMER2, HS2ST1, HSP90AA1, HSPA1A, HSPA1B, HSPB1, HSPH1, HYCC1,
IFRD1, IGSF1, IL16, ILRUN, INPP5B, IP6K1, IQGAP2, ISG20L2, ITSN1, KATNBL1, KATNIP, KCNC3, KCNH2, KCTD20, KDM2B, KDM5B, KDM6A, KIF5B, KLHL18, KMT2C, KPNA4, KPNA6, KRT18, KRT19, KRT8,
KTN1, LAMP1, LAMP2, LAPTM4B, LARP1, LDAH, LIMS1, LIN54, LOC112694756, LPIN2, LRP10, LSR, LYSMD3, MADD, MAN1A1, MAP1B, MAP7, MAPKAPK2, MARK3, MBD5, MECR, MED27, MEF2A, METTL2B, MFGE8,
MFSD12, MGST3, MIB1, MPHOSPH10, MPRIP, MROH1, MRPL13, MT1X, MT2A, MTDH, MTMR14, MYL6B, NAV1, NBAS, NDUFA2, NECTIN2, NELFB, NME7, NOSTRIN, NPL, NPRL3, NTMT1, NUBPL, NUCB1, OAZ1,
ORAI2, OSBPL9, P4HB, PABPC1, PAPOLA, PARG, PCDHB16, PDAP1, PDE4D, PDPR, PDZD2, PEAK1, PFN1, PGPEP1, PHB2, PHF21A, PHIP, PIAS1, PICALM, PIGM, PKM, PLEKHB2, POC1B, POTEF, PPIB,
PPM1B, PPP1R12A, PPP3CA, PRDX1, PRDX5, PRKAR2B, PRKCA, PRKCB, PRKCI, PRKD2, PRKDC, PRKRIP1, PROC, PRPF40A, PRR16, PSMB4, PSMD1, PSMD13, PSMD14, PSMD2, PSME4, PTGES3, PTGR1, PTK2, RABGAP1L,
RACK1, RAD51B, RAP1A, RAPGEF2, RASAL2, RB1CC1, RELN, RERE, RICTOR, RIOK3, RNASEH1, RNF10, RNF138, RNF149, RNF168, RNF181, RPL13A, RPL14, RPL15, RPL18, RPL19, RPL21, RPL23, RPL27, RPL28,
RPL30, RPL32, RPL35, RPL35A, RPL37, RPL37A, RPL39, RPL4, RPL5, RPL7A, RPLP0, RPLP1, RPLP2, RPRD1A, RPS10, RPS11, RPS12, RPS14, RPS18, RPS2, RPS20, RPS21, RPS23, RPS24, RPS3,
RPS5, RPS6, RPS8, RPS9, RPSA, RRAD, RRM1, RTN4, SAMD8, SAMTOR, SARS2, SASH1, SCFD2, SCMH1, SEC24A, SECISBP2, SELENOI, SEM1, SENP5, SERBP1, SF3B5, SH3BGRL3, SH3GLB1, SIK3, SIKE1,
SLC17A5, SLC25A16, SLC25A17, SLC25A37, SLC33A1, SLC35E1, SLC4A2, SLC6A4, SLC7A11, SLCO2B1, SMARCC2, SND1, SNRPA1, SNRPB, SNTA1, SNX29, SORT1, SPIRE1, SPTBN1, SQSTM1, SRGN, SRSF3, SSH2, ST6GAL1, STIM1,
STIM2, STON2, STRBP, STRN3, STX3, SYAP1, SYNCRIP, TAGLN2, TANC2, TANGO6, TANK, TAX1BP1, TDG, TENM1, TFCP2, TGOLN2, TIMP1, TLN1, TMBIM6, TMEM248, TNRC18, TNRC6B, TOP6BL, TOR1AIP2, TOX4,
TP53BP1, TPI1, TPM3, TPM4, TPT1, TPX2, TRAM1, TSC22D4, TSPAN17, TUBD1, TXNRD1, UBA6, UBB, UBC, UBE2H, UBE2R2, UBE4A, UBL4A, UBN1, UBR4, UGGT1, ULK4, UQCR11, UQCRQ, USP8,
UVRAG, VIM, VPS72, VTI1A, WASF2, WDR12, WDTC1, WWP2, XIAP, XPR1, XRRA1, ZBTB20, ZC3H13, ZC3HAV1, ZCCHC7, ZFC3H1, ZFR, ZKSCAN1, ZNF292, ZNF609, ZNF791, ZNF83, ZNHIT1, ZSWIM8

Down-regulated or lower (500):
AATF, ABCB9, ABCC4, ABI1, ABL1, ACACA, ACSS2, ACTN4, ACTR3, ADAM17, ADARB1, ADD3, ADGRE5, AGO3, AGPAT5, AIG1, ANK1, ANKRD11, ANKRD17, ANLN, ANP32B, ANTXR2, APTX, ARHGAP11B, ARHGAP15,
ARHGAP24, ARID1B, ASPM, ATF7IP2, ATL2, ATM, ATP2A2, ATP5F1C, ATRAID, ATXN7L1, AVL9, BAZ1B, BAZ2B, BCL2L1, BCR, BDP1, BLTP3A, BPTF, BRAF, BRCA1, BRD2, CAB39, CAPZA1, CARD11, CARM1,
CARS1, CCAR1, CCDC14, CCDC88A, CCNF, CCNY, CD58, CDC42BPA, CDC45, CDCA8, CDK12, CDK13, CDKAL1, CENPE, CENPF, CEP350, CFAP20DC, CFDP1, CHD4, CLASP2, CMSS1, CNKSR3, COMMD10, COMT, COP1,
CPED1, CREBBP, CRKL, CSDE1, CSMD1, CSTF3, CTBP2, CTNNA1, CTSC, CUL1, CUL5, CUX1, DARS1, DCAF10, DCAF6, DCHS2, DCP1A, DDI2, DDX10, DDX17, DDX46, DENND5A, DGCR2, DHX15, DIDO1,
DIP2B, DIS3L2, DLG1, DNAJC3, DNASE1, DNM2, DNMT3B, DOCK11, DOCK8, DRC8, DSCAM, DSTYK, DYNC2I1, E2F3, ECPAS, EEA1, EGLN3, EIF2S2, EIF3A, EMP3, ENOSF1, ENOX2, EP400, EPC2, EPN2,
ERI3, ESRRB, ETV6, EXOC4, FAM13A, FAM13B, FAM168B, FBXO42, FDFT1, FDPS, FHIT, FKBP5, FNBP4, FNDC3A, FNDC3B, FRS2, FUCA2, FUS, G3BP1, GABRG3, GALNT11, GBE1, GDA, GDNF, GEMIN5,
GFOD1, GFPT1, GLB1, GNB1, GNGT1, GNPDA1, GPATCH4, GPBP1, GRAMD4, GRB10, GSK3B, GTF2I, HDAC8, HDGF, HEATR5B, HECTD1, HIVEP1, HMBOX1, HMGCR, HNRNPD, HOOK3, HP1BP3, HPCAL1, HSP90AB1, HSPD1,
HSPG2, IARS1, IFT140, IGF2BP3, IKZF1, IMMP2L, INTS6, IPO7, IQGAP1, ITCH, ITFG2, JMJD1C, KARS1, KAT6A, KCNK5, KCNQ5, KDM4B, KHDRBS1, KIF13A, KIF18B, KIF20B, KIF2C, KIZ, KLHDC10, KLHDC4,
KLHL22, KMT5B, KNL1, KPNB1, KRI1, KSR1, LATS1, LCOR, LDHA, LDLR, LETMD1, LIN28B, LMBR1, LONP1, LPIN1, LRBA, LRCH3, LRP8, LRRC8B, LUC7L, LYAR, LYN, LYPLA1, LYRM4, MACF1,
MAD1L1, MAP2K1, MAP3K5, MAPK1, MAPRE2, MARCHF3, MBNL1, MCPH1, MDN1, MEF2C, MEIS2, METTL8, MFSD2B, MGAT5, MICAL3, MKI67, MLEC, MLLT10, MLXIP, MMS22L, MPHOSPH9, MRE11, MSH3, MSI2, MTHFD1L,
MUSK, MVD, MYB, MYO18B, MYO19, N4BP2, N4BP2L2, NCAM2, NCK2, NCOR2, NDC1, NDC80, NEDD4, NEK7, NEMP1, NETO2, NFATC3, NFE2L2, NFIA, NFX1, NIBAN1, NIPBL, NKTR, NMU, NOL4L,
NPM1, NR2C1, NR2C2, NRF1, NSD1, NSD2, NSMAF, NSUN4, NUCKS1, NUP153, NUP160, NUP205, NUP210, NUP43, NUP98, NUSAP1, OCIAD1, OGDH, P4HA1, PABPC4, PAFAH1B1, PARN, PARVB, PBRM1, PCCA,
PCDH9, PCSK6, PDE3B, PDS5A, PDSS1, PEX14, PHACTR4, PHF19, PHKB, PHTF1, PI4KA, PI4KB, PIAS2, PIEZO1, PIGL, PIGU, PLAGL1, PLCD1, PLCL1, PMPCA, PNISR, POLA1, POLR2A, POU2F1, PPIL2,
PPP1R9B, PPP2R2A, PPP4R1, PPP6R2, PRKAR1B, PRP4K, PRRC2B, PSMA1, PSPC1, PTBP2, PTGES2, PTPN7, PTPRA, PTPRC, PUM2, PUS7, QRICH1, RAB10, RAB22A, RANBP9, RBBP6, RBL1, RBM15, RBM39, RBM6,
RBMX, RBPJ, RCOR1, RDX, REEP3, REPS1, RHEB, RHOBTB3, RHOT1, RNASE3, RNGTT, RORA, RPN1, RPS16, RRP1B, RSBN1L, RTN3, RUNX1, RUVBL1, SAPCD2, SCAF8, SCARB1, SCFD1, SEC31A, SEC61A1,
SEL1L3, SEMA4B, SENP6, SESN1, SETD5, SFI1, SFSWAP, SGMS1, SIL1, SKI, SLC16A1, SLC20A2, SLC25A13, SLC25A21, SLC25A33, SLC2A3, SLC38A1, SLC43A3, SLC6A6, SLC6A8, SLMAP, SLTM, SMAD3, SMARCA4, SMARCC1,
SMG1, SMIM44, SMYD3, SNX14, SNX6, SPG11, SPIDR, SPRED2, SPTLC2, SREBF2, SRP72, SRRM2, SSBP3, ST3GAL3, STEAP1B, STK24, STRIP2, STXBP5, SUCLG2, SUPT3H, SUSD1, SYNJ2, SYTL2, TAC4, TACC3,
TAF15, TAF2, TAFA2, TBCK, TBL1XR1, TCEA1, TCERG1, TFR2, TGFBR1, THADA, TIAM2, TIMELESS, TLE5, TLK1, TMEM131, TMEM135, TMEM165, TMEM168, TMEM267, TNFAIP8, TNFRSF10A, TOGARAM1, TRIM24, TRIM37, TRIP11,
TRIP12, TRPC4AP, TRRAP, TSC22D2, TTC17, TTC21B, TTC7B, TUBB6, TXNRD2, UBA2, UBE2B, UBE2K, UBE2L3, UBE3A, UBE3C, UBR2, UBR5, UCK2, USP24, USP25, USP32, USP45, VAPB, VMP1, WAPL,
WARS1, WNK1, WT1, WWOX, XPO1, XPO5, YARS1, YDJC, YEATS2, YES1, YTHDC2, YY1AP1, ZBTB35, ZC3H7A, ZDHHC14, ZEB2, ZFPM2, ZFYVE9, ZMYND8, ZNF124, ZNF346, ZNF518A, ZNF638, ZNF644, ZZZ3
